Gene set: CPC017 A549 24H-dioxybenzone-10.0
Species: Homo sapiens
Database: Enrichr library LINCS L1000 Chem Pert
Set type: genes differentially expressed after treatment with a drug or compound
Resource: https://clue.io/

Up-regulated or higher (49):
PGGT1B, ALDH9A1, RBMX, DUSP7, ZNF10, ABI2, CDK1, APOOL, ASRGL1, NRIP3, IL16, IDUA, CD93, CHML, BRD3OS, ZNF407, CAPZA2, SRC, CCNC, ALDOA, LAMP2, FRMPD1, CUL3, ANKRA2, INPP5B,
PTMA, WSB2, GTF2E2, TIPARP, PSORS1C2, ATP6V0C, IFNAR1, PLEKHH3, CLEC2B, RNASEH2A, WNT7A, KCND3, ADRA1A, ABCC8, IFT81, SLC29A1, OGT, BNIP3, TADA3, CACNA1G, CEND1, TIMELESS, CLEC1B, BBS4

Down-regulated or lower (44):
BSPRY, HESX1, PAK1, ARL4C, DELEC1, AKR1C1, HCN2, ATXN2, ZNF586, RB1, DDX19A, AMDHD2, CYLD, ERG28, AKAP13, ATP9A, ANK2, ATXN10, H2AC11, MTCL1, PPWD1, GULP1, HPCAL4, IL17RC, ERG,
HSPH1, BCAT2, ZNF83, ZMYM6, CCDC15, ZNF862, CLDN7, GP2, C6orf62, BMP10, RALB, AQP9, LGI1, RFC5, COCH, EPOR, GOLGB1, ZNF821, CGREF1
